Organism: Homo sapiens
Source: Enrichr library LINCS L1000 Chem Pert
Set type: genes differentially expressed after treatment with a drug or compound
Resource: https://clue.io/

Up-regulated or higher (30):
CTRB2, ITCH, ARHGAP28, LAX1, ANKRA2, C1QB, DSG2, NPM1, NR0B2, HADHA, PIH1D1, SYNRG, AXIN1, TAPBPL, FKBP1A, SEC23A, CBFA2T2, CPNE3, ITGA2B, DLEC1, CHRDL1, EP400, IFI44L, CMPK1, CNNM3,
NAXD, BATF, NOTCH1, CA12, ZNF148

Down-regulated or lower (15):
CASKIN2 SLC35A1 CREM COG7 CALM1 FCER2 ATP6V0C TRIB1 CRYZ EHD3 MYLK CASP6 ADAP1 CREBBP INTS3

Gene list: CPC010 VCAP 6H-BRD-K53423944-10.0
